Organism: Homo sapiens
Source: Harmonizome dataset Tahoe Therapeutics Tahoe 100M Perturbation Atlas
Set type: drug perturbation
Association: gene-drug perturbation associations by differential expression of gene following drug perturbation
Measurement: gene expression by RNA-seq

Increased expression (100):
- TMSB10 (thymosin beta 10)
- PTMA (prothymosin alpha)
- HSP90B1 (heat shock protein 90 beta family member 1)
- WSB1 (WD repeat and SOCS box containing 1)
- NIPBL (NIPBL cohesin loading factor)
- CDH10 (cadherin 10)
- MDK (midkine)
- RPS8 (ribosomal protein S8)
- SOX2 (SRY-box transcription factor 2)
- HDAC9 (histone deacetylase 9)
- ANKRD12 (ankyrin repeat domain 12)
- RPS16 (ribosomal protein S16)
- BMPR2 (bone morphogenetic protein receptor type 2)
- PHIP (PHIP subunit of CUL4-Ring ligase complex)
- COL1A2 (collagen type I alpha 2 chain)
- BAZ1A (bromodomain adjacent to zinc finger domain 1A)
- NFAT5 (nuclear factor of activated T cells 5)
- COL3A1 (collagen type III alpha 1 chain)
- KDM3A (lysine demethylase 3A)
- MARCKS (myristoylated alanine rich protein kinase C substrate)
- STRN3 (striatin 3)
- SRP54 (signal recognition particle 54)
- RPS12 (ribosomal protein S12)
- TPT1 (tumor protein, translationally-controlled 1)
- ANKRD33B (ankyrin repeat domain 33B)
- NR2F1 (nuclear receptor subfamily 2 group F member 1)
- GNAS (GNAS complex locus)
- EIF1 (eukaryotic translation initiation factor 1)
- RALGAPA1 (Ral GTPase activating protein catalytic subunit alpha 1)
- RERE (arginine-glutamic acid dipeptide repeats)
- SNX6 (sorting nexin 6)
- BACH2 (BACH transcriptional regulator 2)
- UBE2B (ubiquitin conjugating enzyme E2 B)
- KMT2C (lysine methyltransferase 2C)
- PUM2 (pumilio RNA binding family member 2)
- BIRC6 (baculoviral IAP repeat containing 6)
- SCAF11 (SR-related CTD associated factor 11)
- RPL37 (ribosomal protein L37)
- HSPA5 (heat shock protein family A (Hsp70) member 5)
- PRRC2C (proline rich coiled-coil 2C)
- TAS2R14 (taste 2 receptor member 14)
- ZFAND3 (zinc finger AN1-type containing 3)
- IRF2BP2 (interferon regulatory factor 2 binding protein 2)
- SIPA1L3 (signal induced proliferation associated 1 like 3)
- RBM20 (RNA binding motif protein 20)
- NCOR2 (nuclear receptor corepressor 2)
- RPL5 (ribosomal protein L5)
- IGF2BP2 (insulin like growth factor 2 mRNA binding protein 2)
- JARID2 (jumonji and AT-rich interaction domain containing 2)
- DDIT4 (DNA damage inducible transcript 4)
- DOCK5 (dedicator of cytokinesis 5)
- RBM25 (RNA binding motif protein 25)
- MAP4 (microtubule associated protein 4)
- TNRC6B (trinucleotide repeat containing adaptor 6B)
- UBE2K (ubiquitin conjugating enzyme E2 K)
- JMJD1C (jumonji domain containing 1C)
- CUX1 (cut like homeobox 1)
- PSMA7 (proteasome 20S subunit alpha 7)
- POLR2A (RNA polymerase II subunit A)
- AKAP9 (A-kinase anchoring protein 9)
- DYRK1A (dual specificity tyrosine phosphorylation regulated kinase 1A)
- RPL31 (ribosomal protein L31)
- GSE1 (Gse1 coiled-coil protein)
- DNAJC1 (DnaJ heat shock protein family (Hsp40) member C1)
- OGA (O-GlcNAcase)
- KHDRBS1 (KH RNA binding domain containing, signal transduction associated 1)
- RPL23 (ribosomal protein L23)
- PHF21A (PHD finger protein 21A)
- LPIN2 (lipin 2)
- SMG1 (SMG1 nonsense mediated mRNA decay associated PI3K related kinase)
- RPL37A (ribosomal protein L37a)
- ATXN2 (ataxin 2)
- NUCKS1 (nuclear casein kinase and cyclin dependent kinase substrate 1)
- RPS21 (ribosomal protein S21)
- RPS13 (ribosomal protein S13)
- RBPJ (recombination signal binding protein for immunoglobulin kappa J region)
- RPLP1 (ribosomal protein lateral stalk subunit P1)
- RAPGEF2 (Rap guanine nucleotide exchange factor 2)
- PCLO (piccolo presynaptic cytomatrix protein)
- CECR2 (CECR2 histone acetyl-lysine reader)
- TAF1D (TATA-box binding protein associated factor, RNA polymerase I subunit D)
- RBM39 (RNA binding motif protein 39)
- PPP6R3 (protein phosphatase 6 regulatory subunit 3)
- THOC2 (THO complex subunit 2)
- CALR (calreticulin)
- FBXO11 (F-box protein 11)
- PUM1 (pumilio RNA binding family member 1)
- GLG1 (golgi glycoprotein 1)
- ANK2 (ankyrin 2)
- RPS3 (ribosomal protein S3)
- RPL9 (ribosomal protein L9)
- GARS1 (glycyl-tRNA synthetase 1)
- APP (amyloid beta precursor protein)
- RPS6 (ribosomal protein S6)
- CTBP2 (C-terminal binding protein 2)
- LOC102724023 (glutamine amidotransferase class 1 domain containing 3B)
- LOC112694756 (uncharaterized LOC112694756)
- H1-0 (H1.0 linker histone)
- SEC62 (SEC62 preprotein translocation factor)
- FAM177A1 (family with sequence similarity 177 member A1)

Decreased expression (100):
- PDE4D (phosphodiesterase 4D)
- HSP90AB1 (heat shock protein 90 alpha family class B member 1)
- POTEF (POTE ankyrin domain family member F)
- RBMS3 (RNA binding motif single stranded interacting protein 3)
- NFKBIA (NFKB inhibitor alpha)
- SEMA3A (semaphorin 3A)
- ADAM9 (ADAM metallopeptidase domain 9)
- PEG10 (paternally expressed 10)
- HSPD1 (heat shock protein family D (Hsp60) member 1)
- YES1 (YES proto-oncogene 1, Src family tyrosine kinase)
- IMMP2L (inner mitochondrial membrane peptidase subunit 2)
- FOXP2 (forkhead box P2)
- NAMPT (nicotinamide phosphoribosyltransferase)
- HS3ST5 (heparan sulfate-glucosamine 3-sulfotransferase 5)
- MKI67 (marker of proliferation Ki-67)
- TPM3 (tropomyosin 3)
- CCN2 (cellular communication network factor 2)
- MPG (N-methylpurine DNA glycosylase)
- ZNF217 (zinc finger protein 217)
- EPB41L2 (erythrocyte membrane protein band 4.1 like 2)
- EXOC4 (exocyst complex component 4)
- FNDC3B (fibronectin type III domain containing 3B)
- FAT1 (FAT atypical cadherin 1)
- CENPF (centromere protein F)
- PAICS (phosphoribosylaminoimidazole carboxylase and phosphoribosylaminoimidazolesuccinocarboxamide synthase)
- FXR1 (FMR1 autosomal homolog 1)
- GPC3 (glypican 3)
- LRRC4C (leucine rich repeat containing 4C)
- MACF1 (microtubule actin crosslinking factor 1)
- ARHGAP15 (Rho GTPase activating protein 15)
- CCNA2 (cyclin A2)
- LAMC1 (laminin subunit gamma 1)
- YWHAZ (tyrosine 3-monooxygenase/tryptophan 5-monooxygenase activation protein zeta)
- PTPN11 (protein tyrosine phosphatase non-receptor type 11)
- THBS1 (thrombospondin 1)
- BAZ1B (bromodomain adjacent to zinc finger domain 1B)
- MLEC (malectin)
- MAMDC2 (MAM domain containing 2)
- TRIO (trio Rho guanine nucleotide exchange factor)
- CADM2 (cell adhesion molecule 2)
- SLC2A3 (solute carrier family 2 member 3)
- CHCHD3 (coiled-coil-helix-coiled-coil-helix domain containing 3)
- PCDH9 (protocadherin 9)
- RABGAP1L (RAB GTPase activating protein 1 like)
- DST (dystonin)
- ATP5F1B (ATP synthase F1 subunit beta)
- RAD23B (RAD23 nucleotide excision repair protein B)
- BSG (basigin (Ok blood group))
- HNRNPA2B1 (heterogeneous nuclear ribonucleoprotein A2/B1)
- PLK2 (polo like kinase 2)
- SP3 (Sp3 transcription factor)
- B2M (beta-2-microglobulin)
- TP53BP2 (tumor protein p53 binding protein 2)
- YWHAQ (tyrosine 3-monooxygenase/tryptophan 5-monooxygenase activation protein theta)
- CDC42BPA (CDC42 binding protein kinase alpha)
- ZNF608 (zinc finger protein 608)
- SF3A1 (splicing factor 3a subunit 1)
- FAM91A1 (family with sequence similarity 91 member A1)
- PSMD1 (proteasome 26S subunit, non-ATPase 1)
- SPAG9 (sperm associated antigen 9)
- CCT5 (chaperonin containing TCP1 subunit 5)
- RDX (radixin)
- MCTP1 (multiple C2 and transmembrane domain containing 1)
- ITGB8 (integrin subunit beta 8)
- VPS72 (vacuolar protein sorting 72 homolog)
- SFTPA2 (surfactant protein A2)
- RIMS2 (regulating synaptic membrane exocytosis 2)
- LUC7L3 (LUC7 like 3 pre-mRNA splicing factor)
- EFNA5 (ephrin A5)
- H2AZ2 (H2A.Z variant histone 2)
- ECT2 (epithelial cell transforming 2)
- POLA1 (DNA polymerase alpha 1, catalytic subunit)
- MOB1A (MOB kinase activator 1A)
- BNC2 (basonuclin zinc finger protein 2)
- HNRNPD (heterogeneous nuclear ribonucleoprotein D)
- RO60 (Ro60, Y RNA binding protein)
- CCT7 (chaperonin containing TCP1 subunit 7)
- CSMD3 (CUB and Sushi multiple domains 3)
- CEP170 (centrosomal protein 170)
- MED12L (mediator complex subunit 12L)
- CAPZA2 (capping actin protein of muscle Z-line subunit alpha 2)
- OSBPL9 (oxysterol binding protein like 9)
- CCNT2 (cyclin T2)
- BCKDHB (branched chain keto acid dehydrogenase E1 subunit beta)
- TWSG1 (twisted gastrulation BMP signaling modulator 1)
- SET (SET nuclear proto-oncogene)
- DPYD (dihydropyrimidine dehydrogenase)
- SOX5 (SRY-box transcription factor 5)
- METAP2 (methionyl aminopeptidase 2)
- CACUL1 (CDK2 associated cullin domain 1)
- FLNA (filamin A)
- FAM171B (family with sequence similarity 171 member B)
- NCBP2 (nuclear cap binding protein subunit 2)
- BMS1 (BMS1 ribosome biogenesis factor)
- KIF4A (kinesin family member 4A)
- TMSB4X (thymosin beta 4 X-linked)
- FRMD5 (FERM domain containing 5)
- USP14 (ubiquitin specific peptidase 14)
- DHX9 (DExH-box helicase 9)
- CDC50A (cell division cycle 50 P4-ATPase accessory subunit A)

Gene set: Futibatinib_NCI-H661
Futibatinib perturbation in NCI-H661 cell line (Tahoe Therapeutics)
